Organism: Homo sapiens
Source: Enrichr library RummaGEO DrugPerturbations 2025
Set type: genes differentially expressed after treatment with a drug or compound
Resource: https://rummageo.com/

Up-regulated or higher (27):
- MYH9 (myosin heavy chain 9)
- MOGAT2 (monoacylglycerol O-acyltransferase 2)
- EIF2S1 (eukaryotic translation initiation factor 2 subunit alpha)
- ANKZF1 (ankyrin repeat and zinc finger peptidyl tRNA hydrolase 1)
- IL27RA (interleukin 27 receptor subunit alpha)
- ATP1B3 (ATPase Na+/K+ transporting subunit beta 3)
- MTG1 (mitochondrial ribosome associated GTPase 1)
- TPD52L2 (TPD52 like 2)
- ZNF410 (zinc finger protein 410)
- KCTD15 (potassium channel tetramerization domain containing 15)
- ASS1 (argininosuccinate synthase 1)
- PVR (PVR cell adhesion molecule)
- HOXB9 (homeobox B9)
- IGFN1 (immunoglobulin like and fibronectin type III domain containing 1)
- RAB5IF (RAB5 interacting factor)
- DGKD (diacylglycerol kinase delta)
- WFDC13 (WAP four-disulfide core domain 13)
- PRDM6 (PR/SET domain 6)
- AMIGO2 (adhesion molecule with Ig like domain 2)
- RPL22L1 (ribosomal protein L22 like 1)
- FERMT2 (FERM domain containing kindlin 2)
- NAT10 (N-acetyltransferase 10)
- UAP1 (UDP-N-acetylglucosamine pyrophosphorylase 1)
- CARS2 (cysteinyl-tRNA synthetase 2, mitochondrial)
- MAP3K15 (mitogen-activated protein kinase kinase kinase 15)
- WDR25 (WD repeat domain 25)
- TRIP6 (thyroid hormone receptor interactor 6)

Down-regulated or lower (41):
- ABCB1 (ATP binding cassette subfamily B member 1)
- ADH6 (alcohol dehydrogenase 6 (class V))
- AUTS2 (activator of transcription and developmental regulator AUTS2)
- C4orf50 (chromosome 4 open reading frame 50)
- CA2 (carbonic anhydrase 2)
- CDH26 (cadherin 26)
- DCAF12L1 (DDB1 and CUL4 associated factor 12 like 1)
- DLGAP1 (DLG associated protein 1)
- EBF3 (EBF transcription factor 3)
- ENTPD3 (ectonucleoside triphosphate diphosphohydrolase 3)
- FAM110C (family with sequence similarity 110 member C)
- FAM180A (family with sequence similarity 180 member A)
- GABRG1 (gamma-aminobutyric acid type A receptor subunit gamma1)
- GAGE1 (G antigen 1)
- IRX1 (iroquois homeobox 1)
- KCNAB2 (potassium voltage-gated channel subfamily A regulatory beta subunit 2)
- MALRD1 (MAM and LDL receptor class A domain containing 1)
- MAP10 (microtubule associated protein 10)
- MT1F (metallothionein 1F)
- NXF2 (nuclear RNA export factor 2)
- PAIP2B (poly(A) binding protein interacting protein 2B)
- PCSK1N (proprotein convertase subtilisin/kexin type 1 inhibitor)
- POTEB3 (POTE ankyrin domain family member B3)
- PPP1R12B (protein phosphatase 1 regulatory subunit 12B)
- PPP2R2B (protein phosphatase 2 regulatory subunit Bbeta)
- PRDM13 (PR/SET domain 13)
- PREX1 (phosphatidylinositol-3,4,5-trisphosphate dependent Rac exchange factor 1)
- SGCZ (sarcoglycan zeta)
- SLC27A6 (solute carrier family 27 member 6)
- SLITRK2 (SLIT and NTRK like family member 2)
- SOX2 (SRY-box transcription factor 2)
- SSX2 (SSX family member 2)
- SSX2B (SSX family member 2B)
- SSX3 (SSX family member 3)
- SYPL2 (synaptophysin like 2)
- TDRP (testis development related protein)
- VAT1L (vesicle amine transport 1 like)
- XKR5 (XK related 5)
- ZMYND12 (zinc finger MYND-type containing 12)
- ZNF135 (zinc finger protein 135)
- ZNF804B (zinc finger protein 804B)

Gene set: GSE130396 0 V 6 NERATINIB HUMAN
Study: GSE130396
